Organism: Homo sapiens
Source: Harmonizome dataset LINCS L1000 CMAP Signatures of Differentially Expressed Genes for Small Molecules
Set type: small molecule perturbation
Association: gene-small molecule associations by differential expression of gene following small molecule perturbation
Measurement: gene expression by L1000 assay

Increased expression (68):
1060P11.3, ABCC5, ABHD2, ABLIM1, AIF1, AKR1C1, AKR1C2, AKR1C3, ALDH3A2, BLNK, C1QTNF3, CAV2, CD59, CD81, CLDN10, COL9A3, CSPG4, DNAJC10, EIF5A, ERAP1, ERLIN2, FABP4, FCGRT, FOLR1, G0S2,
GLG1, GNA15, GPX1, GPX3, H1-2, HOXA5, IFI6, IFITM3, IL11RA, IL17RB, INPP5F, LAGE3, LAPTM4B, LEF1, LOXL2, LTBP3, MAOA, ME1, NYNRIN, OAT, PRAME, PRKCB, PSMB9, PXDN, RABAC1,
RNASE6, RNF130, SDC2, SELENOP, SERPINE2, SKAP2, SPINK2, ST6GAL1, SULT1C2, TGFBR2, THBS4, TIMP3, TKT, TUBB2A, UCHL1, VIM, WSB1, XIST

Decreased expression (104):
ACTA2, ADO, APOLD1, ARHGEF3, ARID4B, ATF3, AURKA, BCL10, BLCAP, BTG2, CCNF, CDC42EP4, CDCA4, CDKN1B, CDKN2AIP, CITED2, CLP1, CSNK1D, CTH, DDIT3, DDIT4, DKK1, DNAJB1, DUSP5, EIF1,
ETS2, FAS, FASTKD5, FBXL14, FEM1B, FZD5, GAS1, GATA2, GATA3, GATA6, GRWD1, HERPUD1, HES1, HEXIM1, ID1, ID2, IER2, IER3, IER5, IL1R2, ISG20L2, JMJD6, JUNB, KBTBD2, KLF5,
KRT19, KRT23, LDLR, MAFF, MAPK6, MAT2A, MCL1, MED17, MICAL2, MKNK2, MYC, NEDD9, NET1, NFKBIA, NR2F1, NR2F2, NR4A2, NUP62, NXT1, PDZRN3, PER2, PLAGL2, PPM1D, PROM1, RBM15,
RND3, RPP38, RUNX3, SERTAD3, SINHCAF, SLC19A2, SLC30A1, SLC38A2, SLPI, SMAD7, SNAP25, SRGN, TACSTD2, TBP, TFAP2A, TGIF1, TIPARP, TOB1, TOB2, TRIB3, TUBA4A, USP1, UTP3, VEGFA, WEE1,
YRDC, ZFAND5, ZFP36L2, ZNF217

Gene set: BRD-K87909389_alvocidib_SKBR3_3_h_1.11_um
